Organism: Homo sapiens
Source: CM4AI KOLF21J CRISPRi Gene Perturbation Atlas, Harmonizome

Up-regulated genes (276):
AANAT, ABI3, ACSM1, ACTG2, ADAT3, ADGRE5, ADIRF, AHNAK2, AHSG, AIPL1, ANKRD2, APOA1, APOB, ARHGAP8, ARHGEF25, ASB14, ASIC1, ASIC3, ATG4B, ATOH7, AZGP1, B3GNT8, BHMT, BMP2, C11orf98,
C17orf78, C2CD4B, C5orf46, CARMIL3, CARNS1, CC2D2B, CCDC83, CD274, CD34, CD79A, CDC20B, CDHR2, CEP57L1, CERS3, CFAP100, CFHR3, CHRND, CIMIP5, CIROZ, CKM, CLDN15, CLDN5, CLEC1A, CLEC6A, COL7A1,
CORO1A, CPO, CPZ, CRYGS, CRYZL2P-SEC16B, CSGALNACT1, CXCL14, CXCR5, CYP2D6, CYS1, DCHS2, DDX4, DEPP1, DNAH12, DNAJB9, DPF3, DPRX, DRC3, DSN1, DUSP10, EIF2A, EMCN, EPOP, EXOC3L2, FAM167A,
FAM167B, FAM178B, FAM194C, FLRT3, FLT3, FMO1, FMR1NB, FNDC8, FRMPD2, FSHR, GABRD, GALNTL6, GDF9, GFRA3, GNA15, GNAT3, GOLGA6L2, GOLGA8H, GP5, GPD1, GPR162, GPR6, GPRC6A, GREM2, GSTT2,
H3C14, H4C12, HDAC10, HIGD1C, HLA-DPA1, HORMAD2, HRH4, HSF5, HSPB6, IDO2, IDUA, IGIP, IKBKE, IL18, IL19, IL1A, IL4I1, IL5RA, INAFM2, INSC, ITGA10, ITGA6, KBTBD12, KCNJ11, KCNJ13,
KCNJ9, KCNK13, KIAA0825, KPNA1, LAIR1, LANCL3, LAX1, LBP, LCN10, LCN2, LEP, LIN37, LINC02798, LMO1, LOC107986837, LOC122526780, LRRC26, LRRC37A3, LRRC51, LRRC66, MAGIX, MAN2B2, MAP1A, MBLAC1, MEIS2,
MIGA1, MMP1, MMP3, MPL, MUC20, MYH13, MYH3, MYPN, NDRG1, NDUFA3, NFATC2IP, NIBAN3, NLRC3, NLRP2, NMUR2, NR1I3, NUDT19, OC90, OPRL1, OR10A3, OR2AG2, OR6B1, ORC5, OTOG, P2RY6,
PABPC4L, PACC1, PAPOLB, PAX8, PCDHA5, PCDHGB7, PDZRN4, PF4, PKP3, PLAC8, PLCH2, PLCL1, POC5, PPP1R37, PPP1R3C, PRICKLE4, PRODH, PRSS21, PRSS38, PTGER1, PTPN2, PYHIN1, RASD1, RBM27, RDH16,
RENBP, RER1, RGPD1, RIPPLY2, RLN1, RRH, SAPCD1, SERPINA10, SERPINI2, SETX, SH3TC2, SLC12A5, SLC15A5, SLC25A45, SLC2A4RG, SLC49A3, SLC6A7, SLC9A3, SOX30, SP100, SP6, SPATA32, SPATA33, SPATS1, SPMIP3,
SPMIP9, STARD6, STRC, STX11, SUPT5H, SYCP1, SYCP2, SYNPR, TAF7L, TBX1, TEDC1, TLR7, TMC6, TMEM191B, TMEM236, TMEM238L, TMEM260, TMEM40, TMEM45B, TMEM80, TMEM88, TMPRSS11A, TMSB15B, TNFRSF6B, TNNI1,
TOMM20L, TOMM7, TP53INP2, TRIM17, TSHZ1, TSLP, TTC22, TTLL4, UBQLNL, UPK1B, UPK2, UPK3A, USH1G, VSIG10L2, VSIR, VWA3B, VWC2L, WEE2, XG, ZBTB42, ZFP3, ZKSCAN5, ZNF384, ZNF512B, ZNF530,
ZNF703

Silenced gene: TMEM243
